Gene list: KCND3
Species: Homo sapiens
Database: Harmonizome dataset LINCS L1000 CMAP CRISPR Knockout Consensus Signatures
Description: potassium channel, voltage gated Shal related subfamily D, member 3. Voltage-gated potassium (Kv) channels represent the most complex class of voltage-gated ion channels from both functional and structural standpoints. Their diverse functions include regulating neurotransmitter release, heart rate, insulin secretion, neuronal excitability, epithelial electrolyte transport, smooth muscle contraction, and cell volume. Four sequence-related potassium channel genes - shaker, shaw, shab, and shal - have been identified in Drosophila, and each has been shown to have human homolog(s). This gene encodes a member of the potassium channel, voltage-gated, shal-related subfamily, members of which form voltage-activated A-type potassium ion channels and are prominent in the repolarization phase of the action potential. This member includes two isoforms with different sizes, which are encoded by alternatively spliced transcript variants of this gene. [provided by RefSeq, Jul 2008] (NCBI Entrez Gene Database, 3752)
Link: https://ncbi.nlm.nih.gov/gene/3752
Set type: gene perturbation
Association: gene-gene associations by differential expression of gene A following perturbation of gene B
Measurement: gene expression by L1000 assay

Increased expression (250):
IFI44L, GNAS, CXCL10, S100A2, IFIT1, TMEM176B, PLAT, RTN2, MGLL, TNS3, MX1, S100A8, ADGRF5, KRT23, LIMCH1, RGS5, ISG15, KRT7, C1QB, HSPA1A, IFI44, PLIN2, FLT1, CHGB, C1QA,
NFKBIE, CYP4B1, IFIT3, RNASE1, OAS3, IFI27, DYNLL1, INPP4B, CRABP2, KRT13, FOXF1, XAF1, SPATS2L, ANXA3, KRT18, LOXL2, EREG, CXCL9, RND3, TACSTD2, PLK2, AGRN, SPRY4, ALOX5AP, GABRE,
CARD10, DKK1, TPM4, AREG, CCNA2, FABP4, LMO2, MET, C7, ALDH1A3, PDZD2, PHLDA1, ARHGDIB, OAS2, MBL2, RGCC, ACSL1, NES, SERPINB2, STC1, L1CAM, PDGFD, PODXL, NPTX2, CTSZ,
ZBED2, MX2, ADGRL2, BST2, TAP1, DST, MEIS1, RGS13, TMEM176A, GNE, RSAD2, IFI6, AMOTL2, HOXB6, DEFB1, GATM, GNG11, OSBPL3, ACTN4, HERC6, PEA15, TENT4A, GUSBP3, PSMB8, VWF,
TMPRSS4, PCDH17, IRF9, POLDIP2, IFI16, SPRR3, SLCO4A1, FABP5, MAB21L1, PLCB4, CXCR4, PEG10, SLC6A3, RASGRP3, PDLIM1, MB, PCNA, HNMT, CD163, BEX1, AQP3, GOLGA8A, CLDN10, PKM, IGF2BP3,
TRIB3, EXT1, LOC105375355, ITGA3, ZMIZ1, EPHA2, GAREM1, COL4A1, PLSCR1, RAPGEF5, HOXC6, TRIM14, THY1, IL11, TOX, HSPB8, SSH3, CXCL1, TCN1, PLAAT3, LCK, HSPA2, MUC16, COTL1, CDKN2A,
FSTL1, LY6E, TNNT1, PLVAP, TNFSF10, COL1A1, CXCL11, RGS3, SGCE, DACH1, STAT1, SNAI2, FNDC3B, SLCO3A1, PSMB9, PCLAF, SH3BP4, LYPD1, UBE2L6, S100A11, EGR1, MMP7, CDH11, ARAP3, RIGI,
RBFOX2, CST1, MECOM, PAM, SMAD7, LRP5, OSBPL10, CD40, PMEPA1, NNMT, WWC1, CXADR, ASAP1, BHMT2, CDH6, EDN1, TMEM204, FUT1, TGM2, INAVA, PPP2R2B, RFTN1, CDH5, MPPED2, CLCN4,
SLC39A8, ECM1, PNMA2, BHMT, EHD3, BRD2, HSPA5, CDC42EP1, PPL, SHOX2, PPP1R15A, NXN, TOX3, SPEN, UCP2, ZNF711, REC8, CITED2, RHOBTB3, ZNF83, CDR2L, FOXF2, INSR, SEC61G, CAMK2N1,
BCAT2, FAM13A, TLN1, IDO1, PROCR, ESM1, RNF128, MTRR, PFKFB3, DOCK9, LHFPL6, SAMD4A, NOP56, SPP1, DUSP10, CRISP3, MEST, SEMA3A, CP, PPIC, ATF3, LAT2, G0S2, COL4A2, LIMA1

Decreased expression (250):
CHP1, EIF5A, LTF, STEAP1, AKR1C3, ADI1, FAM171A1, ADD3, CASP10, AKR1B10, SCUBE2, AKR1C1, CHKB, SERPINA3, AKR1C2, CDKN1B, TFF1, OAT, GPM6B, TMT1A, RAB4A, SLC26A2, SORD, PIK3R1, ZFP36L2,
SIRT3, SPON1, SLC26A3, CYP1B1, NQO1, CDH1, TSPAN13, NAT1, SELL, LORICRIN, E2F2, IL2RG, DCXR, PIP5K1B, TXNDC9, ASCL1, SI, HNRNPL, POLR2D, SULT1B1, GPA33, EGR3, LY75, CRIP1, DCLK1,
ABHD6, SERINC5, MMP12, GREB1, SESN1, SAR1B, MYB, IRF4, ANO10, NAAA, ABCA8, HEPH, CES1, LRP4, CHPT1, DCPH1, TMEM168, FCGBP, GPD1L, GSTM3, CLCA1, MSMB, CIAO3, CCNF, NCOA1,
ALDH2, TPD52L1, SPTSSA, GNPTAB, MICAL2, PDCD4, COL4A5, SIDT2, SFRP4, ARG1, FABP1, ZNF217, TSPYL5, PDE4B, FGB, EAPP, UGT2B17, SSR3, CPOX, IFT52, ALDH5A1, DNTT, CRLF1, RPP40, ARPP19,
CGRRF1, CD177, AK4, APOA1, RB1, NLRP2, CXCL12, FGFR1, NRN1, TTC19, CDSN, PSD3, SPINT2, LIPT1, ECI2, ASH2L, SERPINF1, CSGALNACT1, CYBRD1, TLK1, ZG16, CD200, BTNL8, TM7SF2, DHCR7,
CTNNB1, SVIL, LGALS2, SEC23A, ZNF589, MEF2C, PEX3, APOB, NPC2, MALL, MS4A12, PADI2, GLDC, CEPT1, TSNAX, ATP2B4, TRAPPC3, UCHL1, RFC5, AHCYL2, PIGB, TCL1B, GUCA2A, SIDT1, COL11A1,
CALML4, SYNE3, PENK, RPS5, NPM3, RCN2, GPC4, EPCAM, IGSF1, BCL11B, WBP1L, NUTF2, ACTR6, RHOC, CALML5, ORC4, SLC16A1, NRGN, SRPX, LAGE3, CEMIP, AGT, ASF1A, CST3, ABCC4,
MYH10, MYBL2, BAALC, LMO3, LY9, CEP68, NEK4, MAP2K6, MXI1, RNH1, MYO5C, RRAS2, LPAR6, AFP, ISLR, COG2, KIF1B, RAB40B, SSX2IP, ERAP1, MACIR, KRT15, CD9, S1PR4, PIGR,
GPC3, ARL3, ENPP1, ABCG2, ATP2B1, PLA2G2A, MZB1, SLC25A15, CNN1, CRYL1, TNFRSF1B, KYAT3, SLC47A1, ALDH6A1, DSP, AEBP1, LCE2B, CEBPG, DLD, IGFBP5, NOTCH2, UGT2B28, CLIC3, KRT1, SLC1A4,
PCYOX1, NUP43, BIN1, CMPK1, PAGE4, BCAS3, RMND1, PRKAR2B, GNG7, PDHX, PXMP2, GNAL, SELENBP1, GJA1, CIB1, ABAT, NDN, AHSG, PRR7, CD48, NPY1R, THBS1, QRSL1, ADK, SRR
